Organism: Mus musculus
Source: Enrichr library RNA-Seq Disease Gene and Drug Signatures from GEO
Set type: genes differentially expressed between conditions of a GEO RNA-seq study
Resource: http://www.ncbi.nlm.nih.gov/geo/

Up-regulated or higher (495):
9530068E07Rik, Washc4, Acta2, Actb, Actg2, Actn1, Actn4, Actr1a, Actr2, Actr3, Adam19, Adam9, Adamts1, Adamts2, Adamts5, Adgra2, Adm, Afap1, Aff4, Agt, Ahnak, Ahnak2, Akap12, Akt1, Aldh1a2,
Aldoa, Amotl2, Angpt2, Angptl2, Ano6, Anxa1, Anxa3, Anxa6, Aoc3, Ap3d1, Apbb2, App, Arf1, Arf4, Arfgef2, Arhgap31, Arhgdia, Arhgdib, Arhgef25, Arid5b, Arl1, Armcx3, Asah1, Asap1, Atl3,
Atp2a2, Atp2b1, Atp5f1b, Atp6ap1, Atxn7l3b, Avpr1a, AW549877, Axl, Bgn, Bicc1, Bmp1, Bmpr2, Bsg, Bzw1, C1s1, Cacna1c, Cald1, Calm1, Canx, Capn2, Caprin1, Cavin1, Cavin2, Cbx6, Ccdc80,
Ccn2, Ccn5, Cct2, Cd164, Cd248, Cd63, Cd81, Cemip, Cers6, Cfh, Cflar, Cgnl1, Chd3, Chd9, Chst15, Ckap4, Clic4, Cltc, Cndp2, Cnn2, Col3a1, Col4a1, Col4a2, Col5a1, Col6a3,
Col8a1, Colec12, Copa, Coro1b, Cp, Cpne1, Crim1, Crk, Cs, Csgalnact1, Csrp1, Ctdsp2, Ctla2a, Ctnna1, Ctnnb1, Ctnnd1, Ctsb, Ctsl, Cxcl12, Cyb5r3, Cygb, Cyp1b1, Dag1, Dcaf8, Dcn,
Dctn2, Ddb1, Ddr2, Ddx17, Ddx5, Degs1, Dhrs3, Dnajc3, Dnpep, Dpysl3, Dse, Dstn, Dync1h1, Ebf2, Eea1, Eef1a1, Eef1b2, Eef1g, Eef2, Efemp1, Efemp2, Ehd2, Eif1, Eif3a, Eif4g2,
Emp1, Eno1, Eno1b, Enpp1, Epb41l2, Epb41l3, Epdr1, Ephx1, Ermp1, Errfi1, Esd, Extl3, F2r, F3, Fam20a, Farp1, Fat1, Fbln2, Fbln5, Fbn1, Fermt2, Fhl2, Flna, Flnb, Fndc3a,
Frs2, Frzb, Fstl1, Ftl1, Fzd1, Fzd2, Fzd7, Gabarap, Gask1b, Gda, Ginm1, Gja1, Glud1, Rps18-ps6, Gm10359, Gm12671, GM15662, Capza1-ps1, Gnaq, Gng12, Gns, Golga7, Gpc6, Gpr176, Gpx4,
Grem1, Gsn, Gxylt2, H2-D1, H6pd, Hdlbp, Hectd1, Heg1, Hgf, Hif1a, Hipk3, Hnrnph1, Hp, Hsp90aa1, Hsp90b1, Hspa4, Hspa5, Hspa8, Ifit3, Igf2, Igfbp4, Igfbp7, Il1rn, Il4ra, Impact,
Iqgap1, Irgm1, Itgb1, Itgb5, Jade1, Jam2, Kank2, Kctd12, Kif1c, Kif26b, Kif5b, Lama4, Lamb1, Lamb2, Lamc1, Lamp1, Lamp2, Laptm4a, Lars2, Lasp1, Lbh, Ldha, Lgals1, Lgals3bp, Lgalsl,
Lgmn, Lima1, Lims1, Lox, Loxl1, Loxl2, Lpl, Lpp, Lrp1, Lrp10, Lrrc32, Lrrc59, Ltbp2, Ly6c1, Ly6e, Ly6a, Maged2, Mamdc2, Man2a1, Map1lc3b, Map4k4, Marcks, Mark1, Marveld1, Matn2,
Mbnl2, Medag, Metap2, Mfap5, Mical2, Mmp11, Mmp14, Mprip, Ms4a4d, Msrb3, mt-Co3, mt-Nd2, Mtss1, Myadm, Mycbp2, Myh10, Myh9, Myl6, Myl9, Mylk, Myo10, Myo1c, Myof, Naalad2, Naca,
Nap1l1, Nckap1, Nedd4, Nfic, Nid1, Npc2, Nrep, Nrp1, Nrp2, Nsg1, Ntn4, Nuak1, Nudt4, Oaz1, Os9, Osmr, Ostm1, P4ha1, P4ha2, P4hb, Pafah1b1, Pam, Pamr1, Parp3, Parva,
Pawr, Pbx1, Pcdh1, Pcdh19, Pcdh7, Pcdhgc3, Pcolce, Pdgfra, Pdgfrb, Pdia3, Pdlim1, Pdzrn3, Pea15a, Peak1, Pfkl, Pgam1, Pgk1, Phldb2, Picalm, Gpi1, Pla1a, Plau, Plekha2, Pls3, Pmepa1,
Pmp22, Postn, Prelp, Prkar1a, Prl2c2, Prss23, Psap, Pttg1ip, Rab18, Rab1a, Rab3il1, Rab5b, Rab7, Rack1, Rai14, Ranbp2, Rap1b, Rap2a, Rbms1, Rbms2, Rftn1, Rgl1, Rgs16, Rgs5, Rhoa,
Rhob, Rhoq, Rnase4, Rock2, Rpl10, Rpl17, Rpl19, Rpl26, Rpl3-ps1, Rpl31, Rpl7, Rps12-ps3, Rps2, Rps29, Rps4x, Rps9, Rrp1, Rspo2, Rsrp1, Rtn4, S1pr3, Samd4, Sar1a, Sash1, Sbno2,
Scarb2, Scpep1, Sdc2, Sec63, Selenop, Sema3c, Serf2, Serinc1, Serinc3, Serpinb6a, Serpinb9, Serpine1, Serpinh1, Sf3b1, Sfrp1, Sgpl1, Sh3bgrl, Sh3bp5, Sh3pxd2a, Sipa1l1, Slc25a3, Slc38a10, Slc6a6, Slco2a1, Slit2,
Slit3, Smarcc2, Smoc1, Sorbs2, Sox4, Sparc, Specc1, Sptan1, Sptbn1, Sqstm1, Srsf5, Stat3, Stat6, Sulf1, Surf4, Susd6, Svep1, Syne2, Synpo, Tagln2, Tbc1d2b, Tcf4, Tfpi, Tgm2, Tgtp1,
Tgtp2, Thbd, Thbs1, Thbs2, Timp2, Timp3, Tjp1, Tle5, Tm9sf3, Tmbim6, Tmed10, Tmed7, Tmem119, Tmsb4x, Tnfaip2, Tns1, Tns2, Tns3, Tor1aip2, Tpm2, Tpm3-rs7, Tpm4, Trip12, Trp53inp2, Ttc39b,
Tuba1a, Tubb2b, Twf1, Ubb, Ubc, Utrn, Vat1, Vcl, Vcp, Vdac2, Vegfd, Vim, Vmp1, Wdr1, Ykt6, Ywhag, Ywhaq, Zcchc24, Zeb1, Zmiz1

Down-regulated or lower (498):
Aak1, Aars1, Abcc1, Abi3bp, AC152063, Acadm, Acat2, Acly, Aco2, Acsl3, Adamtsl4, Adgrl2, Ahcy, Ahcyl1, Akr1a1, Alcam, Aldh18a1, Aldh1l2, Aldh2, Aldh3a1, Amot, Anapc1, Angpt1, Ank3, Ankrd11,
Anln, Anp32b, Anp32e, Anpep, Anxa2, Anxa4, Anxa5, Aplp2, Aprt, Aqp1, Arf6, Arhgap11a, Arhgap21, Arhgef2, Arrdc3, Ash1l, Asns, Asph, Aspn, Ass1, Asxl1, Atad2, Atn1, Atp13a3, Atp1a1,
Atp1b1, Atp5f1c, BC005537, Bin1, Birc2, Birc3, Boc, Brwd1, Bub1b, C1ra, Cacna1g, Cad, Calu, Capn6, Capza1, Ca13, Cav1, Cbfb, Cbx3, Cbx5, Ccn1, Ccn3, Ccna2, Ccnb1, Ccnd2,
Cct3, Cct7, Cct8, Cd109, Cd34, Cd44, Cdh11, Cdk14, Cdkn1b, Cdkn2a, Cenpe, Cenpf, Cfdp1, Ckap5, Clec11a, Clu, Cmtm4, Cnbp, Cnn1, Cnn3, Cnot1, Cobll1, Col11a1, Col12a1, Col1a1,
Col1a2, Col5a2, Col6a1, Col6a2, Cops2, Cpxm1, Csde1, Csf1, Csrp2, Cul1, Cwc22, Cxcl1, Cxcl5, Cyb5r1, Nopchap1, Dapk1, Dchs1, Dclk1, Dctn1, Dek, Dhrs9, Dkk3, Dlk1, Dnm1, Dnmt1,
Dzip3, Ecm1, Edil3, Efnb1, Egr1, Eif3c, Eif4a-ps4, Eif4e, Eif4g1, Elovl6, Emb, Emp2, Enah, Enc1, Ephb6, Erbin, Ewsr1, Eya4, Fam120a, Fam3c, Fat4, Fbn2, Fdps, Fgf7, Fgfr1,
Fkbp9, Flnc, Flrt2, Fmr1, Fn1, Fosl2, Foxm1, Fscn1, Fth1, Fubp1, Fus, Fxr1, Gaa, Galnt13, Gars1, Gas1, Gas6, Gfra1, Glg1, Gm10123, Gm10275, Uba52rt, Gm15459, Gm28661, Gm29216,
Gm5641, Gm6166, Gmps, Gnai3, Golim4, Gpnmb, Bhlhb9, Gpx3, Grb10, Grb14, Gstm1, Gstp1, H2az1, Hdgf, Hells, Hjurp, Hmga1b, Hmgb1, Hmgb2, Hmgcr, Hmgcs1, Hmgn1, Hmgn2, Hmox1, Hnrnpa0,
Hnrnpa1, Hnrnpa2b1, Hnrnpa3, Hnrnpf, Hnrnpk, Hnrnpu, Hnrnpul1, Hsp90ab1, Hspa9, Hspd1, Hspg2, Huwe1, Iars1, Idi1, Ids, Igdcc4, Igsf10, Igsf3, Il1rl1, Itga11, Itga3, Itm2a, Jun, Kars1, Khsrp,
Kif20a, Kitl, Kpna2, Lap3, Lars1, Ldhb, Lix1l, Lmna, Loxl3, Lrp6, Ltbp1, Ltbp3, Luc7l2, Macf1, Maf, Maged1, Man1a2, Masp1, Mbnl1, Mbtps1, Mcm2, Mcm3, Mcm4, Mcm5, Mcm6,
Mcm7, Mdc1, Mdm2, Mdn1, Mest, Met, Mfge8, Mgp, Mki67, Mme, Mmp16, Mmp2, Mrc2, mt-Atp6, mt-Co1, mt-Co2, mt-Cytb, mt-Nd1, mt-Nd4, mt-Nd4l, mt-Nd5, mt-Nd6, Mtap, Mthfd1, Mthfd2,
Mtpn, Mxra8, Mybbp1a, Myc, Myl12a, Naa15, Naa50, Ncam1, Ncapd2, Net1, Nfat5, Nfix, Nid2, Nomo1, Nop56, Npm1, Nrdc, Nrg1, Nsun2, Nucleolin, Nup188, Nup205, Odc1, Ogdhl, Ogn,
Olfml3, Osr1, Oxct1, Pabpc1, Pabpc4, Paics, Palld, Parp1, Pcbp1, Pcbp2, Pcdh18, Pcdhgb5, Pck2, Pcna, Pcx, Pdia6, Peg10, Penk, Phb2, Phf10, Phgdh, Piezo1, Pitrm1, Pkd2, Pkm,
Plk2, Plpp1, Plxna1, Plxnb2, Polr1a, Ppia, Ppic, Ppid, Ppp3ca, Prdx1, Prkar2b, Prkci, Prpf8, Prrc2a, Prrc2b, Prrx1, Prrx2, Psat1, Psip1, Ptch1, Ptgfr, Ptgfrn, Ptgis, Ptk7, Ptma,
Ptn, Ptpn14, Ptprf, Ptprn, Ptprs, Ptx3, Qsox1, Racgap1, Rad21, Rad23b, Ran, Ranbp1, Rasa1, Rbbp7, Rbfox2, Rbpj, Rcn1, Rnd3, Rpl10-ps3, Rpl13, Rpl18a, Rpl21, Rpl23a, Rpl24, Rpl28,
Rpl3, Rpl30, Rpl32, Rpl34, Rpl35, Rpl35a, Rpl37, Rpl4, Rplp0, Rps10, Rps14, Rps15, Rps17, Rps18, Rps2-ps10, Rps20, Rps23, Rps3a1, Rps6, Rps8, Rpsa, Rrm1, Rrm2, Runx2, S100a10,
S100a4, S100a6, Sardh, Sars1, Scara3, Sdc4, Sdcbp, Sema3a, Serbp1, Serpine2, Serpinf1, Sesn3, Set, Setd7, Setdb1, Sf3b3, Sfrp2, Sgk1, Sh3d19, Sh3glb1, Sh3kbp1, Shc1, Shmt2, Shox2, Slc12a2,
Slc23a2, Slc25a24, Slc29a1, Slc30a4, Slc3a2, Slc5a3, Slc7a5, Smarca5, Smc1a, Smc2, Smc4, Snai1, Snrnp200, Snx18, Snx7, Spp1, Sqor, Srebf2, Srrm2, Srsf11, Ssr2, Ssr3, Ssrp1, Stip1, Sulf2,
Sun2, Syngap1, Tagln, Tars1, Tbx15, Tecr, Tef, Tfdp1, Tfrc, Thy1, Timp1, Tmeff1, Tmem123, Tmsb10, Tnc, Tomm70a, Top2a, Tpm3, Tpx2, Trap1, Trps1, Trrap, Tspan9, Ttc3, Ttyh3,
Tuba1b, Tuba1c, Tubb5, Txndc5, Txnip, Ubap2l, Ube2d3, Ubr4, Ugdh, Uhrf1, Unc5b, Vasn, Vcam1, Vcan, Vgll3, Wnk1, Xpo1, Yap1, Ybx1, Ywhaz, Zfhx4, Zfp36l2, Zyx

Gene set: Asxl1 BM-derived Mesenchymal stem/progenitor cells (MSPCs) Knockout GSE75787
Study: GSE75787
